H5N1 influenza virus_human_macrophage_GDS3595_microbe:93
Homo sapiens, Enrichr library Microbe Perturbations from GEO

Study: GDS3595
Set type: genes differentially expressed after infection
Resource: http://www.ncbi.nlm.nih.gov/geo/

Up-regulated or higher (416):
ACOD1, ACTR6, ADAMTS5, ADAMTSL4-AS1, ADCY10P1, ADM, ADRB2, AIM2, AMZ2P1, ANKRD36BP1, ANXA2R, APOBEC3A_B, APOBEC3G, APOL1, APOL3, APOL4, APOL6, ARAP2, ARHGAP11A, ARHGAP11B, ARID5B, ARRDC3, ASPHD2, ATF5, B3GNT5,
BAMBI, BATF2, BAZ1A, BAZ2A, BBX, BIRC3, BLZF1, BMP2, BMPR2, BRCA2, C21orf91, C3orf38, C4orf33, C4orf46, CALHM6, CARD6, CASP1, CASP10, CASP4, CASP8, CAV2, CCDC117, CCDC59, CCL13, CCL2,
CCL20, CCL3, CCL3L3, CCL4, CCL4L1, CCL5, CCL8, CCNA1, CCNB1, CCNB2, CCNL1, CCP110, CCR7, CD2, CD274, CD38, CD40, CD69, CD80, CENPU, CFB, CGAS, CH25H, CLEC4E, CLIC2,
CMPK2, CNP, COX7B, CSRNP1, CXCL1, CXCL10, CXCL11, CXCL2, CXCL3, CXCL8, CXCL9, CXorf65, CYRIA, DAPP1, DBF4, DCP1A, DDX60, DDX60L, DENND4A, DENND5A, DEPP1, DHX58, DIRAS2, DNAJB4, DPY19L2,
DTX3L, DUSP19, DUSP5, DUSP6, DYNLT1, EIF2AK2, ELK3, ELOVL7, ENPP2, EPSTI1, EREG, ETV3, EZH2, FAP, FAS, FCGR1CP, FFAR2, FKBP9, FPR2, FZD4, GADD45A, GADD45B, GALNT3, GBP2, GBP3,
GBP4, GBP5, GBP7, GCA, GCH1, GCNA, GCNT2, GIMAP2, GIMAP5, GMPR, GOLPH3L, GPR132, GPR141, GPR155, GPR180, GPR183, GPR84, GRAMD2B, GTF2B, GZMA, H2BC4, H3-3B, HAPLN3, HCAR3, HEATR9,
HELB, HELZ2, HERC5, HERC6, HESX1, HIVEP2, HLA-DOB, HOXB9, HS3ST3B1, ICAM1, ICAM4, IDO1, IER3, IFI16, IFI35, IFI44, IFI44L, IFIH1, IFIT1, IFIT1B, IFIT2, IFIT3, IFIT5, IFITM1, IFITM2,
IFITM3, IFNA13, IFNA8, IFNB1, IFNG, IFNL1, IL10RA, IL12A, IL15, IL15RA, IL18, IL18RAP, IL1A, IL1B, IL1R1, IL27, IL6, IL6ST, IL7R, IRAK2, IRF1, IRF2, IRF4, IRF8, ISG15,
ISG20, ITGB8, ITPRIPL2, JAG1, JAK2, JCHAIN, KCNA3, KCNJ2, KIAA0040, KLF4, KRCC1, KRTAP19-5, LAMP3, LCP2, LDHAL6B, LINC00654, LINC01356, LINC02873, LOC1720, LOC642980, LONRF1, LSMEM1, MAP3K8, MASTL, MCL1,
MCOLN2, MDM2, MIR155HG, MIR21, MIR492, MIS18BP1, MS4A7, MSL3B, MX1, MX2, MXD1, MYLIP, N4BP1, NAF1, NAMPT, NBN, NBR2, NCF1, NDUFB3, NEDD1, NEURL3, NFE2L3, NFKBIA, NFKBIZ, NMI,
NOCT, NR4A2, NR4A3, NRG4, NRIP1, NSA2, NT5C3A, NUPR1, OAS1, OAS2, OAS3, OASL, OFD1, OSR2, OTUD1, P3H2, PALS1, PARP14, PARP9, PCF11, PCGF5, PDE4B, PDGFRL, PELI1, PFKFB3,
PGAP1, PHACTR4, PHF11, PIH1D2, PIWIL4, PKN2, PLA2G4A, PLAAT4, PLS3, PLSCR1, PLSCR2, PMAIP1, PML, PNPT1, POGLUT1, POGLUT3, POP5, POPDC2, PPA1, PPM1K, PPP1R15A, PRDM1, PTGER4, PTGER4P2-CDK2AP2P2, PTGS2,
PTX3, RAB12, RANBP3L, RAPGEF2, RASL11A, RBBP6, RBM43, RCAN1, RELA, REV3L, RFFL, RGS1, RGS13, RHOH, RIDA, RIGI, RIN2, RIPK1, RIPK2, RND1, RND3, RNF122, RNF138, RNF144B, RNF19B,
RNU5B-1, RORB, RSAD2, RTP4, RUBCN, RUMY1, RUMY4, SAMD9, SAMD9L, SAMSN1, SARNP, SATB1, SAV1, SCARNA9, SCML1, SELENOP, SELL, SEMA3A, SERPINB9, SGMS1, SLAMF1, SLAMF7, SLC18B1, SLC25A28, SLFN12L,
SLFN5, SNORD116-2, SOCS1, SOCS3, SP110, SPDYE7P, SPRY1, SREK1IP1, SRGAP2, STAP1, STAT2, STK17B, STX11, SWT1, TAGAP, TANK, TAP1, TASL, TBC1D31, TCF4, TDRD7, TENT5A, TFPI2, THAP2, TIFA,
TIPARP, TJP2, TLR7, TMEM217, TNF, TNFAIP3, TNFAIP6, TNFAIP8, TNFRSF9, TNFSF10, TNFSF13B, TNFSF15, TNFSF9, TNIP3, TRAF1, TRAF3IP2, TRAFD1, TRANK1, TRIB2, TRIM21, TRIM25, TRIM26, TRIM5, TRPS1, UBE2D1,
USP18, USP41P, VCAM1, WBP4, XAF1, XRN1, ZC3H12A, ZC3H12C, ZC3HAV1, ZCCHC2, ZFX, ZNF217, ZNF267, ZNF487, ZNFX1, ZRSR2P1

Down-regulated or lower (184):
ABHD6, AGPAT4-IT1, AKR1C2, ANKRD20A5P, ANKRD50, ARHGAP40, ARSL, BRPF1, BTG2, CALHM2, CALM2, CDCA4, CDK9, CDKN2AIP, CEACAM8, CEBPA, CEBPB, CHST15, CLCN6, COA7, CPA1, CTTNBP2NL, CYP1B1, DDIT3, DDIT4L,
DNAJB5, DOK1, DUSP2, DYRK2, EID3, EIF1AD, ERF, ERVK13-1, FAM131C, FAM156B, FAM219B, FAM78A, FHIP1A, FLCN, GAL3ST4, GAN, GID4, GPR32, GPRASP3, HAMP, HHEX, HMGCR, ID2, IL10, IL24,
INSIG1, IRF2BPL, ITPKB, JADE1, JUN, KCTD6, KCTD7, KIAA0232, KIAA1586, KLF10, KRT81, KRTAP10-4, KTI12, LCE1C, LCE1E, LFNG, LGI2, LINC00671, LINC01089, LINS1, LMNTD2, LNX2, LOC388022, LOC441233, LOC727924,
LRIG2, LRRC14B, LUC7L, MACIR, MARS2, MEF2D, MEPCE, MIDN, MIR22, MIR223, MIRLET7A3, MOCS3, MRPS6, MSL2, NAB2, NABP1, NCAM1, NFKBID, NFRKB, NFYA, NUFIP2, OR2Z1, OR6B2, OSGIN1, OTUB2,
OTUD3, OVOL1, PCID2, PCOTH, PDGFB, PDIK1L, PDK4, PDP2, PHF13, PHF23, PIP4P1, PLAU, PLEKHF1, PLEKHO2, POU5F1P3, PPRC1, PRAG1, PRKAB2, PRR5L, RAB42, RASL11B, RBM15, RIOX1, RNF34, RPP14,
RPSAP15, RRS1, SBK2, SGK1, SIK1, SLC20A1, SLC35G3, SLC5A3, SLC7A11, SNAI3, SNHG12, SNORA16A, SNORA38, SNORA3A, SNORA44, SNORA61, SNORA62, SNORA67, SNORA70, SNORD26, SNORD30, SNORD36B, SNORD5, SNORD52, SNORD59B,
SNORD74, SNORD76, SNORD78, SOCS5, SPATA3, SPRY2, SRSF7, STK35, TADA1, TFR2, TNFSF14, TOB1, TYW2, USP2, WDR5, ZBTB21, ZBTB34, ZBTB9, ZFP62, ZNF12, ZNF141, ZNF235, ZNF254, ZNF3, ZNF324,
ZNF331, ZNF35, ZNF430, ZNF551, ZNF584, ZNF587B, ZNF589, ZNF623, ZNF786
